Organism: Homo sapiens
Source: Enrichr library LINCS L1000 Chem Pert Consensus Sigs
Set type: genes differentially expressed after treatment with a drug or compound
Resource: https://maayanlab.cloud/sigcom-lincs/#/Download

Up-regulated or higher (244):
ABCA1 ACLY ACSL3 AGR2 AIF1 AK4 AMACR ANXA5 AOC1 AP1S2 ARID4B ATF5 ATP5F1E ATP6V1D ATP8B1 BAG2 BAMBI BBX BCL11B BIK BPHL BSPRY C1QTNF3 CADM1 CAMK2N1
CCL20 CD14 CD302 CD4 CD74 CDC45 CEACAM5 CEACAM6 CENPU CEP70 CES1 CIAPIN1 CIRBP CKS2 CLEC11A COL6A3 CPVL CRYBG1 CRYL1 CST3 CTNNB1 CXCL8 CYBA CYBB DACH1
DBI DEFA5 DEFA6 DHRS9 DMBT1 DPEP1 DRC9 DYNLT1 E2F2 EFNB2 EIF5A ELOVL5 ENC1 ENO2 EPHB2 EPS8 ERAP2 EYA2 F2R FANCI FBXL5 FBXO11 FCER1G FCN1 FGFR3
FGL2 FGR FKBP14 FPR1 G0S2 GALNT12 GCNT1 GINS2 GLIPR1 GNA11 GNAS GPRC5A GTF2H5 HAUS2 HEBP2 HELLS HES1 HILPDA HLA-DRA HLA-DRB1 HNRNPH1 HOXA10 HPCAL1 HPRT1 HSPA1A
IFI27 IFI6 IFITM1 IFT20 IFT25 IGFBP5 IKZF1 IL17RA IQGAP2 KLK11 LCN2 LEF1 LGALS3 LGR5 LOXL2 LRPAP1 LRRC17 LY86 LYPD1 LYZ MAK MCUB MDK MEA1 MFF
MGP MLF1 MMD MMP12 MRPL33 MS4A4A MS4A6A NCOA1 NDRG1 NDUFA3 NFAT5 NMB NME5 NPR3 NPY NUP93 OGDH ORC6 PAGE4 PCP4 PDE10A PEG3 PENK PF4 PFN2
PHF1 PHLDA1 PLBD1 PLCB1 PLIN2 PLOD2 PLTP PNMA1 PPP2R3C PRKAR2B PRKCB PROM1 PTGES QPCT RAMP1 RARRES1 RBKS RBP4 REG1B REG3A RHOBTB3 RNASE6 RNF167 RNF43 RPL26L1
RPL36 RPS5 RRM2 S100A10 S100A8 S100A9 S100P SAT1 SCD SERPINA1 SERPINA3 SERPINB6 SERPINF1 SFPQ SIM2 SLC15A2 SLC19A1 SLC25A14 SLC26A2 SLC5A6 SMC1A SNAP25 SOBP SPA17 SPAG4
SPARCL1 SPP1 SRC SRPX2 SSX2IP STAP2 STC1 SVIL SYNE1 TAOK1 TCF7 TCIM TGFBI THBS4 TKTL1 TM7SF2 TMC5 TMEM100 TMEM158 TMEM47 TNC TNFAIP3 TOB1 TOX3 TREM1
TRIB2 TSC22D2 TSPAN3 TSPAN31 TXNIP UCP2 UPK1B UQCR11 VCAN VRK1 YPEL1 ZBTB18 ZBTB38 ZKSCAN1 ZNF160 ZNF432 ZNF611 ZNF652 ZNF721

Down-regulated or lower (246):
FBXO2, SCGB1D2, CFH, NFE2L1, MTUS1, NUAK1, SRD5A1, SEMA3C, MET, ARHGEF10, TES, NPY1R, PRSS12, EIF1AY, MGLL, TNFRSF17, HYOU1, COL11A1, POLR3G, OSBPL3, BMP2, CXCL2, PLS3, CBS, GABRP,
POU2AF1, SLC7A1, MFAP5, BCL11A, PDGFD, CCT8, SHC1, DNAJB6, TM4SF1, HSD17B2, SOWAHC, CD40, MTRR, EXT1, IER3, ADGRG6, GPR37, MMP2, RIMS3, KLK7, SEL1L3, MBOAT2, PIEZO2, ADO, DNAJA3,
NEFM, PMP22, ARMCX2, SGCE, MME, SLC27A6, LY6E, GPNMB, GOT1, CALML5, PPFIBP2, ANOS1, PSAT1, PRRG1, KCTD9, LIMCH1, CCN1, LPCAT4, PLCG2, SNCA, IGFBP6, SERPINB5, GADD45A, FKBP4, AZGP1,
ASS1, PTPRC, SORBS3, ASNS, CDH19, SWAP70, ADCY1, COPB1, CXCL14, COBLL1, WDR13, ARNT2, TMPRSS3, OSBPL1A, CLIC5, GSPT2, NTRK2, FXYD5, RHOF, ADIRF, SLC35E2B, ID1, ATF4, EPB41L3, VAMP8,
FNBP1, CXCL12, PSMB5, EHD3, PDLIM2, KRT15, FBXW7, RGS13, CHAC1, DHCR24, CRABP2, MEST, RAPGEF2, ORC1, SLCO3A1, RFTN1, NES, SEC24D, SLITRK5, AMOTL2, PLEKHM1, RPS6KA2, NEK7, SYNGR2, LPAR1,
PIP, NNMT, HYAL1, SELENBP1, NVL, RTN2, RCAN1, CHI3L1, VPS72, RFX5, TRIB3, ITPRID2, LIMA1, L1CAM, ITSN2, LGR4, APEX1, NELL2, XPO7, TENT4A, GAL, FSCN1, TPD52, OXA1L, AMPH,
DCLK1, SIK1, FGFR2, FABP4, SLPI, KRT16, KAZN, ZNF804A, BGN, SLAMF7, DTX4, CTNND1, CRIM1, DRAM1, GAS2, OXTR, P3H2, EEF1A2, CRABP1, STMN2, PBX3, DENND1B, CD79A, BRINP1, ICE1,
KRT14, PTPRZ1, FOLR1, BBOX1, JCHAIN, APOD, PPIP5K2, DSC3, KRT17, KLK5, SFTPB, HPGD, RASGRP3, MTCL1, KDM5D, SAMSN1, TGDS, RAPGEF5, CCN3, SHMT2, ADAMTS1, KLF6, SLC39A14, CYB5R2, TACSTD2,
PPP1R16B, LAMB3, SLC7A11, THBS2, KRT7, RABAC1, EGR2, BLVRA, SMCO4, FADS3, ATF3, COL3A1, VCAM1, LUM, MCL1, RRAS2, PCLO, PQBP1, CCN2, SIRT3, DYRK3, TIMP1, ALB, SNX7, PUF60,
LY96, SYNM, PRMT5, ARHGAP29, ANKRD27, DCK, SLC39A6, RGCC, BCL2L2, CA2, SCGB2A1, SCNN1A, ALCAM, LRP10, SOX10, FOSL1, ZNF365, HEY2, PSG5, TCEA2, STS

Gene list: Rimantadine
